# CPC004 A375 6H-BRD-A68930007 (ouabain)-10.0

Organism: Homo sapiens
Source: Enrichr library LINCS L1000 Chem Pert
Set type: genes differentially expressed after treatment with a drug or compound
Resource: https://clue.io/

Up-regulated or higher (76):
AASS ABCA5 AGAP2 AK2 AKIRIN2-AS1 AKR1A1 AKR1B1 AMDHD2 AP1S1 AP2S1 APOO ARHGAP28 ARHGAP35 ARPP19 ARRB2 ATP6V0E1 AURKA BAHCC1 BAP1 CALHM2 CARMIL1 CCDC6 CD44 CEACAM1 CRIM1
CSTF2T CYP3A7 CYTH1 DHTKD1 DNASE2 DSG2 DTNA EED EGFR ELAC2 FAM149B1 FAM153A FBXW10B FDFT1 FRY GPR107 GRK4 H4C4 HAVCR1 HDAC6 HEMK1 HNF4G HNRNPAB IL13RA1 ITGA5
ITGA6 JPT2 KIF5C LAP3 LEPR LOX MARCHF6 MBNL1 NALF1 NOTCH1 NUBP2 NUSAP1 ODAD2 OGFRL1 OTUB1 PGRMC1 PWP1 RAD50 RBMS1 REG1CP RRN3 SPR TGFB2 UBE2C UTP14A
ZNF512B

Down-regulated or lower (91):
FZD9 CEACAM5 GNAT1 HHLA1 EXTL1 CYB5B ZXDC NPEPL1 DDX19A RASA1 ANO10 PLEKHH3 IGFBP3 ADRB3 CRCT1 COL18A1 ZXDB CDK13 BHLHE40 ATP6V1C1 BLVRA KAZALD1 CENPC GNB1 CTNNAL1
CAPRIN1 CCDC144A CRLF1 LYRM1 AMBN EGFR HEG1 DHRS2 AOX1 FAM120A AK2 CD4 CALM1 ALDOA CLEC2B CLEC1B MELK IPO9 ANK1 DMAC2L HFE EML3 ADD3 NRAS ZNF821
ACOT7 DKK3 DYNC2LI1 ATP6V0A1 IL6 PCM1 DAXX ADCY9 NRXN2 TMEM109 BCAT2 NHLRC2 JADE2 ZWINT DUSP4 CFAP410 TG HNRNPH2 COPS8 CLASP2 MVB12B GRM1 CCDC33 ATF7IP BRD4
HSPH1 BIRC3 NRG1 CREB1 DCSTAMP ETF1 FAM131B ZWILCH SUGCT TAT PLS1 ALDH9A1 ABCA2 PIGH BTN3A1 ABCG1
